Organism: Rattus norvegicus
Source: Enrichr library TG GATES 2020
Set type: genes differentially expressed in rat or human cells and tissues after a compound
Resource: https://toxico.nibiohn.go.jp/english/

Genes (84):
- Acot4 (acyl-CoA thioesterase 4)
- Adh4 (alcohol dehydrogenase 4 (class II), pi polypeptide)
- Adora2b (adenosine A2B receptor)
- Akr7a3 (aldo-keto reductase family 7 member A3)
- Por (cytochrome p450 oxidoreductase)
- Asap2 (ArfGAP with SH3 domain, ankyrin repeat and PH domain 2)
- Atxn1l (ataxin 1 like)
- Bdh1 (3-hydroxybutyrate dehydrogenase 1)
- C5h1orf210 (similar to human chromosome 1 open reading frame 210)
- Cgn (cingulin)
- Chd7 (chromodomain helicase DNA binding protein 7)
- Chka (choline kinase alpha)
- Cldn25 (claudin 25)
- Clpx (caseinolytic mitochondrial matrix peptidase chaperone subunit X)
- Crebl2 (cAMP responsive element binding protein-like 2)
- Crybg2 (crystallin beta-gamma domain containing 2)
- Cryl1 (crystallin, lambda 1)
- Cyp3a9 (cytochrome P450, family 3, subfamily a, polypeptide 9)
- Dnaaf9 (dynein axonemal assembly factor 9)
- Enc1 (ectodermal-neural cortex 1)
- Ephx2 (epoxide hydrolase 2)
- Eri2 (ERI1 exoribonuclease family member 2)
- Esm1 (endothelial cell-specific molecule 1)
- Etfdh (electron transfer flavoprotein dehydrogenase)
- Fasn (fatty acid synthase)
- Fkbp5 (FKBP prolyl isomerase 5)
- Fnip1 (folliculin interacting protein 1)
- Foxa3 (forkhead box A3)
- Gfm1 (G elongation factor, mitochondrial 1)
- Gramd4 (GRAM domain containing 4)
- Hes1 (hes family bHLH transcription factor 1)
- Ift27 (intraflagellar transport 27)
- Il1a (interleukin 1 alpha)
- Inhba (inhibin subunit beta A)
- Insig2 (insulin induced gene 2)
- Junb (JunB proto-oncogene, AP-1 transcription factor subunit)
- Ldaf1 (lipid droplet assembly factor 1)
- Lgalsl (galectin-like)
- LOC102547700 (uncharacterized LOC102547700)
- LOC102555400
- Lpin2 (lipin 2)
- Lum (lumican)
- Marveld1 (MARVEL domain containing 1)
- Mccc1 (methylcrotonyl-CoA carboxylase subunit 1)
- Mdfic (MyoD family inhibitor domain containing)
- Mto1 (mitochondrial tRNA translation optimization 1)
- Nfyb (nuclear transcription factor Y subunit beta)
- Nim1k (NIM1 serine/threonine protein kinase)
- Nr0b2 (nuclear receptor subfamily 0, group B, member 2)
- Pdk4 (pyruvate dehydrogenase kinase 4)
- Pdzrn3 (PDZ domain containing RING finger 3)
- Pggt1b (protein geranylgeranyltransferase type I subunit beta)
- Pira2 (paired-Ig-like receptor A2)
- Pla2g12a (phospholipase A2, group XIIA)
- Plin2 (perilipin 2)
- Polg (DNA polymerase gamma, catalytic subunit)
- Polg2 (DNA polymerase gamma 2, accessory subunit)
- Ppargc1b (PPARG coactivator 1 beta)
- Prelid2 (PRELI domain containing 2)
- Prkab1 (protein kinase AMP-activated non-catalytic subunit beta 1)
- Rcan1 (regulator of calcineurin 1)
- Rhobtb1 (Rho-related BTB domain containing 1)
- Rnf144a (ring finger protein 144A)
- Rtn4rl1 (reticulon 4 receptor-like 1)
- Rtp3 (receptor (chemosensory) transporter protein 3)
- S1pr2 (sphingosine-1-phosphate receptor 2)
- Sephs2 (selenophosphate synthetase 2)
- Serpine2 (serpin family E member 2)
- Slc13a4 (solute carrier family 13 member 4)
- Slc16a1 (solute carrier family 16 member 1)
- Slc25a25 (solute carrier family 25 member 25)
- Slc25a32 (solute carrier family 25 member 32)
- Slc25a33 (solute carrier family 25 member 33)
- Slc2a1 (solute carrier family 2 member 1)
- Slc6a6 (solute carrier family 6 member 6)
- Socs2 (suppressor of cytokine signaling 2)
- Spink1 (serine peptidase inhibitor, Kazal type 1)
- Spring1 (SREBF pathway regulator in golgi 1)
- Svil (supervillin)
- Tmlhe (trimethyllysine hydroxylase, epsilon)
- Tnfrsf11b (TNF receptor superfamily member 11B)
- Tom1l2 (target of myb1 like 2 membrane trafficking protein)
- Traf6 (TNF receptor associated factor 6)
- Trim36 (tripartite motif-containing 36)

Set: 9hr perhexiline
